Organism: Homo sapiens
Source: DSigDB
Evidence: expression signature from Connectivity Map microarrays

Down in MCF7 cells (42):
ALDH1A3, CDC6, COG2, CTDSP1, DHRS3, DLX2, DNA2, DOP1A, E2F8, ELF3, FGFR3, GHR, HECTD4, MPPED2, MRS2, MYBL1, NMRK1, NR2C1, NR2F2, ORC5, PEX11A, PIGL, PMS1, RAB28, RBM12,
RBM4B, RBM5, RET, RGS16, SECISBP2L, SLC6A14, SLC7A6, SRSF6, TASOR, TUT7, USP25, UST, ZDHHC11, ZDHHC11B, ZNF174, ZNF587B, ZXDC

Up in MCF7 cells (60):
ABHD4 AKR1C1 AKR1C2 AKR1C3 ATF3 BBC3 CBR3 CREM CYRIB DDIT3 DNAJB4 DUSP5 FOSL1 FOSL2 FTL GABARAPL1 GABARAPL3 GADD45A GCLC GCLM GDF15 HMOX1 HSPA1A HSPA1B IL6R
KLF6 LRP8 MAFG MBOAT7 MIR3190 MIR3191 N4BP2L2 NUPR1 OSGIN1 P2RY6 PIM1 RIT1 SLC1A4 SLC48A1 SLC6A6 SLC7A11 SQSTM1 SRRT SYNM TES TRIB3 TRIM16 TSKU TXNRD1 UGT1A1
UGT1A10 UGT1A3 UGT1A4 UGT1A5 UGT1A6 UGT1A7 UGT1A8 UGT1A9 UNKL ZYX

Down in PC3 cells (21):
CDC40 CDC7 CHST2 COG2 DAB2 DIMT1 DYNC2LI1 E2F8 ENC1 F2RL1 FOXA2 FZD4 GATD3 ORC5 PCYOX1L PLPP3 PPP2R1B SRSF6 TRIOBP ZBED8 ZNF587B

Up in PC3 cells (77):
- ABHD4 (abhydrolase domain containing 4, N-acyl phospholipase B)
- ADAMTS1 (ADAM metallopeptidase with thrombospondin type 1 motif 1)
- AKR1B10 (aldo-keto reductase family 1 member B10)
- AKR1C1 (aldo-keto reductase family 1 member C1)
- AKR1C2 (aldo-keto reductase family 1 member C2)
- AKR1C3 (aldo-keto reductase family 1 member C3)
- AMIGO2 (adhesion molecule with Ig like domain 2)
- AREG (amphiregulin)
- ATF3 (activating transcription factor 3)
- C1orf116 (chromosome 1 open reading frame 116)
- C3orf52 (chromosome 3 open reading frame 52)
- CEBPB (CCAAT enhancer binding protein beta)
- CHAC1 (ChaC glutathione specific gamma-glutamylcyclotransferase 1)
- CLDN1 (claudin 1)
- CREBZF (CREB/ATF bZIP transcription factor)
- CXCL1 (C-X-C motif chemokine ligand 1)
- CXCL2 (C-X-C motif chemokine ligand 2)
- CXCL3 (C-X-C motif chemokine ligand 3)
- CXCL6 (C-X-C motif chemokine ligand 6)
- CXCL8 (C-X-C motif chemokine ligand 8)
- DDIT3 (DNA damage inducible transcript 3)
- DDIT4 (DNA damage inducible transcript 4)
- DNAJB9 (DnaJ heat shock protein family (Hsp40) member B9)
- DUSP1 (dual specificity phosphatase 1)
- DUSP5 (dual specificity phosphatase 5)
- ETS2 (ETS proto-oncogene 2, transcription factor)
- FLCN (folliculin)
- FOSL2 (FOS like 2, AP-1 transcription factor subunit)
- FST (follistatin)
- GABARAPL1 (GABA type A receptor associated protein like 1)
- GABARAPL3 (GABA type A receptor associated protein like 3 (pseudogene))
- GCLC (glutamate-cysteine ligase catalytic subunit)
- GCLM (glutamate-cysteine ligase modifier subunit)
- GDF15 (growth differentiation factor 15)
- GEM (GTP binding protein overexpressed in skeletal muscle)
- GPRC5A (G protein-coupled receptor class C group 5 member A)
- HBEGF (heparin binding EGF like growth factor)
- HERPUD1 (homocysteine inducible ER protein with ubiquitin like domain 1)
- HMOX1 (heme oxygenase 1)
- HSPA1A (heat shock protein family A (Hsp70) member 1A)
- HSPA1B (heat shock protein family A (Hsp70) member 1B)
- IL6 (interleukin 6)
- INHBA (inhibin subunit beta A)
- IRS2 (insulin receptor substrate 2)
- KLF6 (KLF transcription factor 6)
- KLHL21 (kelch like family member 21)
- LARP6 (La ribonucleoprotein 6, translational regulator)
- LOC100505915 (uncharacterized LOC100505915)
- MAFF (MAF bZIP transcription factor F)
- MAFG (MAF bZIP transcription factor G)
- MARS1 (methionyl-tRNA synthetase 1)
- MBOAT7 (membrane bound acylglycerophosphatidylinositol O-acyltransferase MBOAT7)
- MED13L (mediator complex subunit 13L)
- MIR612 (microRNA 612)
- MKRN1 (makorin ring finger protein 1)
- NEAT1 (nuclear paraspeckle assembly transcript 1)
- NPC1 (NPC intracellular cholesterol transporter 1)
- PTGS2 (prostaglandin-endoperoxide synthase 2)
- QKI (QKI, KH domain containing RNA binding)
- RHOB (ras homolog family member B)
- SCD5 (stearoyl-CoA desaturase 5)
- SIK1 (salt inducible kinase 1)
- SLC30A1 (solute carrier family 30 member 1)
- SLC7A11 (solute carrier family 7 member 11)
- SNRK (SNF related kinase)
- SQSTM1 (sequestosome 1)
- STC2 (stanniocalcin 2)
- TGFB2 (transforming growth factor beta 2)
- TNFAIP3 (TNF alpha induced protein 3)
- TRIB3 (tribbles pseudokinase 3)
- TRIM16 (tripartite motif containing 16)
- TSPYL2 (TSPY like 2)
- TXNRD1 (thioredoxin reductase 1)
- UGDH (UDP-glucose 6-dehydrogenase)
- UNKL (unk like zinc finger)
- ZCCHC8 (zinc finger CCHC-type containing 8)
- ZSCAN31 (zinc finger and SCAN domain containing 31)

Compound: STOCK1N-35215
